Set: AB-23-MN29_0.1uM
Species: Homo sapiens
Database: Harmonizome dataset NIBR DRUG-seq U2OS MoA Box Gene Expression Profiles
Description: Dose=0.1uM, Disopyramide, Sodium Channel Blocker;Antiarrhythmic agent targeting CHRM1, CHRM2, CHRM3, KCND2, KCND3, SCN5A (Novartis, 3114)
Link: https://pubchem.ncbi.nlm.nih.gov/compound/3114
Set type: drug perturbation
Association: gene-drug perturbation associations by differential expression of gene following drug perturbation
Measurement: gene expression by RNA-seq

Increased expression (2):
PPP1R42, XKR7
